Fenofibrate_NCI-H2347
Homo sapiens, Harmonizome dataset Tahoe Therapeutics Tahoe 100M Perturbation Atlas

Fenofibrate perturbation in NCI-H2347 cell line (Tahoe Therapeutics)

Set type: drug perturbation
Association: gene-drug perturbation associations by differential expression of gene following drug perturbation
Measurement: gene expression by RNA-seq

Increased expression (100):
HSPA5, HSP90B1, HSP90AB1, UBC, FN1, EEF1A1, ASPH, NPM1, MYH9, ITGA2, CALR, HSP90AA1, ENO1, APLP2, LAMC2, DSPP, HNRNPA2B1, LDHA, CANX, HMGB2, FNDC3B, VEGFA, AHNAK, NAV2, HSPA8,
RPL4, EIF4G2, RPS3, PPP1R15A, TMSB4X, MSN, MYL6, RACK1, TPM3, CALM2, KRT7, SQSTM1, NAMPT, DNAJC5, RPL23, RPL3, POTEF, G0S2, CSDE1, ARRDC3, EEF2, TPT1, EEF1G, TRIO, YWHAZ,
FHIT, PDIA6, RPL37, DSCAM, LAMB3, LPP, PTK2, EXT1, PKM, RPL14, SAMD4A, SET, IQGAP1, TBL1XR1, HNRNPU, RPS17, RPS12, HNRNPA1, NFKBIA, SDC4, DCBLD2, ELL2, CTNNB1, APP, RPLP1,
RPLP2, UPP1, STAT1, ABTB2, EIF4A2, ACTG1, PRKDC, RPS8, BHLHE40, STEAP4, HIVEP2, DDX5, MKI67, YBX1, DST, HUWE1, PLEC, RPL19, CTTN, IRF6, DYNC1H1, MYO5B, FXR1, DDX3X, PDIA4

Decreased expression (100):
- TSC22D2 (TSC22 domain family member 2)
- IGFBP3 (insulin like growth factor binding protein 3)
- NPEPPS (aminopeptidase puromycin sensitive)
- FAM3C (FAM3 metabolism regulating signaling molecule C)
- RBPJ (recombination signal binding protein for immunoglobulin kappa J region)
- SOX4 (SRY-box transcription factor 4)
- KMT2E (lysine methyltransferase 2E (inactive))
- STRN3 (striatin 3)
- ITCH (itchy E3 ubiquitin protein ligase)
- PTPN12 (protein tyrosine phosphatase non-receptor type 12)
- KDM5B (lysine demethylase 5B)
- ARHGAP29 (Rho GTPase activating protein 29)
- F3 (coagulation factor III, tissue factor)
- HMGA1 (high mobility group AT-hook 1)
- ARID4B (AT-rich interaction domain 4B)
- PRRC1 (proline rich coiled-coil 1)
- MXD1 (MAX dimerization protein 1)
- SEMA3B (semaphorin 3B)
- TMSB10 (thymosin beta 10)
- MARCHF6 (membrane associated ring-CH-type finger 6)
- RALGPS2 (Ral GEF with PH domain and SH3 binding motif 2)
- SMURF2 (SMAD specific E3 ubiquitin protein ligase 2)
- GPRC5A (G protein-coupled receptor class C group 5 member A)
- TXNIP (thioredoxin interacting protein)
- BASP1 (brain abundant membrane attached signal protein 1)
- MBOAT2 (membrane bound glycerophospholipid O-acyltransferase 2)
- CD2AP (CD2 associated protein)
- JMJD1C (jumonji domain containing 1C)
- P4HA1 (prolyl 4-hydroxylase subunit alpha 1)
- ACBD3 (acyl-CoA binding domain containing 3)
- RAB6A (RAB6A, member RAS oncogene family)
- IFITM1 (interferon induced transmembrane protein 1)
- RBM25 (RNA binding motif protein 25)
- SEMA3A (semaphorin 3A)
- VDAC1 (voltage dependent anion channel 1)
- IFITM3 (interferon induced transmembrane protein 3)
- FBXO11 (F-box protein 11)
- SMURF1 (SMAD specific E3 ubiquitin protein ligase 1)
- TNFRSF10D (TNF receptor superfamily member 10d)
- LMNA (lamin A/C)
- GNAS (GNAS complex locus)
- COPA (coat protein complex I subunit alpha)
- ZNF207 (zinc finger protein 207)
- TMEM165 (transmembrane protein 165)
- SACK1A (scaffolding CK1 anchoring protein A)
- NDRG1 (N-myc downstream regulated 1)
- UBE2B (ubiquitin conjugating enzyme E2 B)
- GNB1 (G protein subunit beta 1)
- RASAL2 (RAS protein activator like 2)
- NDFIP1 (Nedd4 family interacting protein 1)
- FAM162A (family with sequence similarity 162 member A)
- ARF1 (ARF GTPase 1)
- CERT1 (ceramide transporter 1)
- RPL35A (ribosomal protein L35a)
- EGR1 (early growth response 1)
- ERO1A (endoplasmic reticulum oxidoreductase 1 alpha)
- PHLDA1 (pleckstrin homology like domain family A member 1)
- PPDPF (pancreatic progenitor cell differentiation and proliferation factor)
- MMAB (metabolism of cobalamin associated B)
- TP53BP2 (tumor protein p53 binding protein 2)
- CNOT2 (CCR4-NOT transcription complex subunit 2)
- CLDN4 (claudin 4)
- YY1 (YY1 transcription factor)
- WASF2 (WASP family member 2)
- ZFP36L1 (ZFP36 like 1 zinc finger CCCH-type)
- UGCG (UDP-glucose ceramide glucosyltransferase)
- SREK1 (splicing regulatory glutamic acid and lysine rich protein 1)
- DLC1 (DLC1 Rho GTPase activating protein)
- ARIH1 (ariadne RBR E3 ubiquitin protein ligase 1)
- LIMCH1 (LIM and calponin homology domains 1)
- CDK17 (cyclin dependent kinase 17)
- CAPZA1 (capping actin protein of muscle Z-line subunit alpha 1)
- RLF (RLF zinc finger)
- RNF145 (ring finger protein 145)
- DIP2B (DIP2 acetate--CoA ligase B (putative))
- RNF11 (ring finger protein 11)
- UBE2C (ubiquitin conjugating enzyme E2 C)
- JUP (junction plakoglobin)
- ABL2 (ABL proto-oncogene 2, non-receptor tyrosine kinase)
- RAB2A (RAB2A, member RAS oncogene family)
- SOS2 (SOS Ras/Rho guanine nucleotide exchange factor 2)
- IGF2BP2 (insulin like growth factor 2 mRNA binding protein 2)
- CSTB (cystatin B)
- G2E3 (G2/M-phase specific E3 ubiquitin protein ligase)
- RPRD2 (regulation of nuclear pre-mRNA domain containing 2)
- MYADM (myeloid associated differentiation marker)
- AZIN1 (antizyme inhibitor 1)
- SETD5 (SET domain containing 5)
- MINDY2 (MINDY lysine 48 deubiquitinase 2)
- NFAT5 (nuclear factor of activated T cells 5)
- ABLIM3 (actin binding LIM protein family member 3)
- LY6E (lymphocyte antigen 6 family member E)
- PALM2AKAP2 (PALM2 and AKAP2 fusion)
- TRA2A (transformer 2 alpha homolog)
- GNAI2 (G protein subunit alpha i2)
- WAC (WW domain containing adaptor with coiled-coil)
- VIM (vimentin)
- RFX7 (regulatory factor X7)
- PARD6B (par-6 family cell polarity regulator beta)
- CIB1 (calcium and integrin binding 1)
